ITPR2 knockdown 96h HEPG2
Homo sapiens, Enrichr library L1000 Kinase and GPCR Perturbations

Set type: genes differentially expressed after knockdown, knockout, mutation or overexpression of the named gene
Resource: https://clue.io/

Up-regulated or higher (300):
AAGAB, ABCC6, ACAD10, ACSM5, ACTB, ADAM11, ADCY2, ADRB1, AFF2, AP3B1, AQP9, ARHGAP24, ARHGAP26, ARHGEF15, ART1, ASH1L, ASIC1, ATAD5, ATG7, ATP6V0A2, AVPR1A, B4GALT6, BAIAP3, BAZ1B, BBS7,
BCKDHA, BCL2, BFAR, BGN, BTG2, BTNL3, C11orf71, CACNA1H, CACNA1S, CALB2, CAMK2A, CAPN10, CAV3, CBLC, CBX4, CCDC57, CCHCR1, CCNE2, CCT6B, CCT8, CDC37, CDH16, CDK16, CDK3, CENPI,
CEP43, CETN1, CFLAR, CFP, CFTR, CHRNG, CILK1, CNGB1, CNOT8, CNTN5, CNTNAP3B, COL4A4, CPLANE2, CPSF4, CREG1, CRELD1, CRHR1, CYP2D6, DBH, DDR1-DT, DDX28, DDX41, DHX58, DLAT, DLGAP1,
DLGAP2, DLX4, DNAH2, DNAI4, DNASE1, DOC2B, DOCK6, DOP1B, DVL2, EFNB3, ELMO3, EMX1, ENTPD6, ESRP1, FBXO38, FBXW11, FLJ13224, FLT1, FN3K, FRMD4A, FYN, G3BP1, G6PC2, GADD45A, GAST,
GATB, GDF5, GEMIN8, GJC1, GLP1R, GNG13, GOT1, GPR4, GPR63, GRIN1, GRK2, GRM2, GSTA3, GTPBP10, GUF1, H2AZ2, H3-4, HERC4, HES1, HIRA, HOXA4, HOXB1, HS6ST1, HSPBP1, HTR7P1,
ICOSLG, IDH2, IFNA16, IFNA5, IFT27, IL12RB1, IL1RAPL2, IL23A, IL5RA, IMPG2, ISOC2, ITSN1, KALRN, KCNA4, KCNA5, KCNB1, KCNE2, KCNJ5, KCNK10, KCNMA1, KERA, KIAA1654, KIR3DX1, KIZ, KLHDC10,
KLHL25, LBX1, LILRP2, LINS1, LIPA, LMBR1L, LOC100131298, LOC100287590, LOXL3, LRRC3, LRRC37BP1, LRRN2, MAGIX, MAPK4, MAPK8IP1, MAU2, MBD1, MC2R, MCM3AP, MCM3AP-AS1, MED25, MEF2A, MICOS10P1, MRNIP, MRPS22,
MRTFB, NAB2, NBR2, NCAPH2, NCF1C, NCK1, NCOR2, NDOR1, NDUFV1, NLRP2, NOSIP, NPR3, NR2C2, NSA2, NUP205, NXPE4, NXPH3, ONECUT1, OPRM1, OPRPN, PAX1, PCDHGA11, PCDHGA3, PDGFB, PDPK1,
PELO, PFKFB1, PGC, PIAS2, PIK3R1, PKNOX2, PLA2G10, POM121L2, PPARA, PRDM10, PRDM11, PRIM2, PRPF40A, PRPH2, PRY, PTCD2, PTGIR, PTK2B, PTPN9, PTPRG, PURA, R3HDM4, RAB3A, RAD54L2, RAPSN,
RARA, RBM15B, RECQL5, RFX1, RGS20, RHPN1-AS1, RPL24, RPL35A, RPL6, RPS14P3, RTEL1, SALL1, SBF1, SCNM1, SDC1, SEMA6A, SF3A2, SHBG, SIGLEC8, SIRT5, SIRT6, SLC22A17, SLC26A6, SLC35E1, SLC35F6,
SLC66A3, SMIM8, SMU1, SNAPC3, SNHG20, SNX29, SP2, SPAM1, SPATA6, SRSF1, ST7, ST7L, ST8SIA1, STAM2, STXBP1, STXBP5L, SYN2, TAS2R16, TBC1D22B, TBCCD1, TBL3, TECTA, TEX41, TFIP11, TGIF1,
THOC2, THRA, TLX3, TMEM259, TMEM94, TMLHE, TOP3B, TRMT9B, TTYH1, UBA6, UNC5C, USP11, USP53, VNN3P, XYLB, ZBED4, ZCCHC4, ZNF197, ZNF33B, ZNF460, ZNF528, ZNF550, ZNF710, ZNF771, ZNF79

Down-regulated or lower (300):
ABCD4, ACHE, ADAM20, ADARB1, ADARB2, ADCY1, AKAP11, ALDH3B1, ANK2, ANXA2P3, AOC2, AP2A2, AP3S2, APBB1, APPBP2, APPL2, ARL2BP, ASMT, ATAD3A, ATG2B, ATMIN, ATP5MC3, ATP6AP2, ATP6V1G1, AZGP1P1,
B3GNT3, BICD1, BID, BMP8A, BORA, BTK, C1orf174, C1orf50, C2CD5, CABP2, CAPZA1, CAPZB, CAT, CCDC134, CCDC25, CHMP7, CHRD, CIAPIN1, CLCC1, CNGA1, CNTN6, CORO7, COX7A2, CPA2, CPLX2,
CTDSP1, CTSK, DDOST, DDX19A, DDX46, DICER1, DLG1, DNAJC8, DNM2, DOCK5, DPF2, DPY19L1P1, DPYSL2, DR1, DUSP3, DYNC1LI1, EEF1A1, EIF3J, EIF4H, EIF6, ENOSF1, ENPP1, ENTR1, EPB41L2, ERCC1,
ERCC2, EXOSC7, FAAP100, FAM168A, FAM3A, FBXO42, FER1L4, FKBP6, FLCN, FLOT2, FOXJ3, FRMD4B, G6PC1, GALNT10, GBP2, GCFC2, GDAP1L1, GDF15, GJD2, GLRA1, GLRX2, GPR135, GPR25, GRIP2, GTPBP1,
GUK1, GULP1, H4C2, HACD3, HCRTR1, HIF1AN, HIVEP3, HRH3, HS3ST1, HSD17B11, HTR6, HYMAI, ICE2, IGF2BP3, IGLV2-23, IL1RAP, INS, INSL4, IST1, ITPKB, JMJD7, KCTD2, KLHL3, KRT23, KRT33A,
LCAT, LGALS1, LIM2, LIMK1, LOC145678, LOC399491, LOC729164, LRP8, LRRFIP2, LSM3, LTBR, LYRM1, MAGEA8, MAGEC3, MAP4K2, MAP6D1, MAPK13, MED8, MMRN1, MON2, MPL, MTMR9, MTNR1B, MYL10, NAA16,
NAT9, NDUFC1, NECTIN1, NEDD4, NEU1, NFKB2, NIN, NOL9, NPAS1, NPHP4, NPLOC4, NRIP1, NRP1, NSMAF, NTN3, NUDT7, NUMB, NUP153, OCRL, OGDH, OPRD1, OR1F2P, OSBPL9, PAAF1, PACS2,
PAM, PARD3, PAX5, PCBP3, PCYT1B, PEX1, PHACTR2, PHF2, PIGC, PIGO, PIK3C2A, PIP4K2A, PLA2G3, PLEKHM2, PMS1, POLA1, POLR2A, POLR2I, POMP, PPIP5K1, PPP1R8, PRKCA, PRORP, PSMA1, PSMD6,
PTAFR, PTPRM, PUM3, PYCR3, QPRT, RAB11A, REEP2, RELN, RNF6, RNF7, RNH1, RPL21, RPL32, RPL39, RPLP0, RPS10, RPS13, RPS15A, RPS18, RPS23, RPS29, RPS4X, RXRA, SARAF, SBSPON,
SCML1, SCN3A, SCNN1A, SDHB, SEC61A2, SEL1L3, SEMA3B, SERPINB6, SFRP5, SFT2D2, SGMS1, SH3TC2, SLC11A2, SLC12A9, SLC25A13, SLC2A8, SLC30A1, SLC35D2, SMG5, SMPDL3B, SNTB2, SOCS3, SPART, SPG21, SPHK1,
SQSTM1, SRP19, STAG2, STX2, STX4, TBL1XR1, TCL6, TCP10L3, TEX261, TFRC, THUMPD2, TIMM10B, TINF2, TJP2, TMCC2, TMEM109, TMEM39A, TNK1, TRAF2, TRIB1, TRIM27, TRMO, TSR2, TTC38, TUBGCP4,
TYRO3, UBR4, UCHL3, UNKL, USP19, USP32, USP34, USP9X, UTP18, VDAC2, VEGFC, VPS53, VSX1, WARS2, WASHC3, WDR25, WDR33, WDR37, WDR59, ZBP1, ZBTB14, ZEB2, ZMYND11, ZNF3, ZNF783
